Organism: Homo sapiens
Source: BioGRID ORCS
Library: GECKO (CRISPRn, knockout, Cas9)
Format: Pool, negative selection
Genes scored: 218
Analysis: RIGER
Study: Tian M (2023), PMID 36584827

Hits (218):
MARK3 TMEM63C ZMYND8 FCAR GPN1 POMC MYO3B NR1I3 JCAD ADAM15 ZFYVE28 MED13 RAP1GAP SPEF2 TRO SURF1 VLDLR SCP2 SAMD4A STAU2 SLC8A3 CDC25A TBCK PABPC1L CDC20B
CD46 BMP5 GPX1 CAMKK2 FHIP1B VAV1 CNBP CD44 FGFR2 SP110 NDUFV3 CHRNA4 ANK3 PDE9A MCF2 SUGCT C2 DALRD3 USP11 AIFM3 ERCC1 SLC4A2 NR3C1 PHF21B TRDN
ANGPTL1 ACAN ANGPT2 MS4A14 HDAC9 TNFSF14 RFESD OSGIN2 PPFIBP2 TUT7 TLR10 VIT KCNAB1 NRG3 ZFYVE27 SPIRE1 YTHDC1 PIGG PRAMEF2 TAFA4 ACTL8 MICAL1 LEMD1 MFAP3L UBE3A
KLHDC2 ABCC9 VAMP1 45175 VPS41 HLF NUP210L EHMT1 KLC1 LRPPRC ENTPD1 DGKG PRKCI KLK8 INPP5K SYTL2 MEI1 TCOF1 SEMA7A OPCML MTERF1 HDAC7 HRCT1 ADGRG4 CHSY3
HAT1 NTNG1 EPB41L1 EGLN3 TMEM259 QRSL1 CALD1 SCN5A DLGAP1 NRDC MEN1 RBPMS2 FMO4 IKZF2 GK RAB11A ATXN2L COL6A3 ZNF630 UPK1B NLRP3 ZBTB22 SIGLEC11 PFKM NR4A3
OPRM1 EIF1B HCAR2 TRIM11 INTS7 TRPM6 AFF3 KAT7 CLIC5 ZNF568 OR51T1 VENTX ADAM22 UGT1A9 PDGFA PIGF CCPG1 ARHGAP8 FANCC LILRB5 MBOAT1 ARHGEF16 PAGR1 BTRC TTPA
NXNL2 MSL1 LRP8 TNFSF4 CCDC91 ZBTB1 SORBS1 MAN2C1 OR8J3 TFF2 POLL PHB2 ATP11B DACT2 CNGA3 OR13C5 RBFA FREY1 ALCAM ABCB9 IL12RB1 ELAVL3 PKM PPARG PIK3C2G
PCDH11X SPANXN5 RBL1 INSR CELF4 EML1 MIA2 KDM5C GHRH ACSS2 YLPM1 MARK2 ZNF746 MBD1 NQO1 MAP2K1 TEX9 FXYD6 NDUFB6 PKHD1 CLINT1 ERICH4 MID1IP1 RAB5C COA8
WDFY2 SPATS1 44996 GUCA2B SEZ6 CDKAL1 CNTLN GLRA3 UBE2L3 TEX19 FBXW10B OR4C15 CACNB3 BTNL8 TIFAB TMEM167A CRTC1 TAS2R14

Screen: Decreased drug resistance in A-549, Hydrogen Peroxide (H2O2) 5.0 µM
KO of the hit gene results in increased sensitivity to hydrogen peroxide, H2O2
Cells: A-549 (Lung Cancer Cell Line)
Setup: Drug Exposure, 10 Days, Hydrogen Peroxide (H2O2) 5.0 µM
Phenotype: response to chemicals
